# CRCGN008_HEPG2_24H:P17

Organism: Homo sapiens
Source: Harmonizome dataset Carcinogenome Chemical Perturbation Carcinogenicity Signatures
Set type: small molecule perturbation
Association: gene-small molecule perturbation associations by differential expression of gene following small molecule perturbation
Measurement: gene expression by L1000 assay

3,3'-dimethylbenzidine.2hcl 2.52 um perturbation at 24 h in HEPG2 (Carcinogenome)

Increased expression (27):
CYCS, CCNF, MYLK, PPARG, KIFBP, CBR3, VPS28, CHMP6, ALDOC, LYN, DYRK3, LPAR2, CHN1, EGF, TXNL4B, SSBP2, KIF20A, JADE2, TBPL1, CNPY3, GNA15, FOS, RPS6KA1, HEBP1, APBB2,
HSPA1A, SCRN1

Decreased expression (23):
LOC124907782, HACD3, CCNB2, TLCD3A, ADI1, VAT1, RALA, HERPUD1, FBXL12, CLIC4, NGRN, FASTKD5, MTA1, ETS1, HSPA8, TCEAL4, PSMB10, LSM6, WASHC4, CDC25B, TOR1A, GET1, ATXN3
